Gene list: The Global Ubiquitinome Data Of The Insoluble Fraction From The Brains Of Q175 And WT Mice PMID31138642
Species: Mus musculus
Database: Enrichr library HDSigDB Mouse 2021
Study: PMID:31138642
Set type: gene signatures collected for Huntington's disease research
Resource: https://www.hdinhd.org/

Genes (197):
Stam, Dync1h1, Picalm, Actn2, Snap25, Rhog, Cdk5, Kcna2, Ppp3ca, Gna12, Macroh2a1, H2ax, H2ac20, Dlg2, Itm2b, Myo6, Gnb2, Tom1l2, Gdi2, Aldoa, Sv2b, Slc14a1, Ppp2ca, Fscn1, Htt,
Ubc, Gnb1, Ankrd13a, Vamp2, Pgam1, Rpl3, Septin5, Atp1a2, Gjc2, Scamp4, Ctnnd2, Actb, Flot1, Synpo, Syt5, Nefm, Slc12a2, Camk2a, Tubb3, Ina, Cacna1b, Tpm1, Vti1b, Rab6b, Rpl7a,
Rap1a, Actn1, Tubb4a, Cnp, Slc20a1, Atp1a3, Atp8a1, Tubb2b, Zdhhc20, Sgta, Myo1d, Gna11, Zdhhc9, Rps27a, Stx1a, Cmip, Ywhag, Tuba1a, Tubb2a, Sbf1, Plpp3, Actn4, Kcnab2, Gria3, Ube2n,
Cldn11, Ndfip2, Vdac1, Slc6a11, Gapdhrt2, Hdac11, Sptan1, Slc43a2, Gja1, Atp2b1, Coxfa4, Psmd13, Cltc, Homer1, Gnao1, Sirt2, Bcor, Pabpc1, Camk2b, Elavl2, Gabra1, Daam2, Ywhab, Rdx, Ywhae,
Scamp5, Macroh2a2, Adrm1, Faim2, Pllp, Slc1a2, Atp6v0a1, Calm3, Plp1, Uba1, Atp1a1, Anxa6, Farp1, Map1b, H2ac19, Cops2, Nefl, Syn1, Syngap1, Eps15l1, Npdc1, Gnai1, Taldo1, Stx1b, Gjb1,
Grin1, Gng7, Map6, Eef1a1, Stxbp1, Elavl3, Sptbn1, Ank2, Pafah1b1, App, Acot7, Gng2, Tom1, Chic1, Gng12, Erh, Coro2b, Tuba1b, Cdc42, Ank3, Eef2, Pde2a, Abhd17a, Prmt5, Pam,
Hspa2, Cul5, Dlg4, Lrrc57, Gdi1, Rac1, Ncdn, Kcnj10, Epn1, Gria2, Aldoc, Rps20, Dpysl2, H2aj, Nrxn2, Rpl4, Add1, Bpnt1, Hspa8, Capza1, Aldh3b1, Itch, Nap1l5, Atxn10, Plcb1,
Pcnx3, Robo2, Ppp2r1a, Bag6, Vdac3, Gsn, Dnm1, Ldhb, Prr7, Basp1, Mbp, Hsp90aa1, Cdip1, Rplp2-ps1, Sqstm1, Elavl4, Lrrc7, Gfap, Cacng8, Itm2c, Psd3, Tubb4b
